Organism: Homo sapiens
Source: Harmonizome dataset LINCS L1000 CMAP Chemical Perturbation Consensus Signatures
Set type: small molecule perturbation
Association: gene-small molecule associations by differential expression of gene following small molecule perturbation
Measurement: gene expression by L1000 assay

Increased expression (69):
- PFKL (phosphofructokinase, liver type)
- MAP4K4 (mitogen-activated protein kinase kinase kinase kinase 4)
- VDAC1 (voltage dependent anion channel 1)
- COL4A4 (collagen type IV alpha 4 chain)
- RPS4Y1 (ribosomal protein S4 Y-linked 1)
- GNAI1 (G protein subunit alpha i1)
- TBL1Y (transducin beta like 1 Y-linked)
- SLC12A1 (solute carrier family 12 member 1)
- SPR (sepiapterin reductase)
- EIF1AY (eukaryotic translation initiation factor 1A Y-linked)
- KANSL1L (KAT8 regulatory NSL complex subunit 1 like)
- WIPI2 (WD repeat domain, phosphoinositide interacting 2)
- GGCT (gamma-glutamylcyclotransferase)
- TTTY15 (testis expressed transcript, Y-linked 15)
- RPL22 (ribosomal protein L22)
- AURKC (aurora kinase C)
- BTK (Bruton tyrosine kinase)
- CLDN14 (claudin 14)
- ERICH1 (glutamate rich 1)
- MDH2 (malate dehydrogenase 2)
- ZFY (zinc finger protein Y-linked)
- COL4A3 (collagen type IV alpha 3 chain)
- MTRF1L (mitochondrial translation release factor 1 like)
- GMPS (guanosine monophosphate synthase)
- OSBPL1A (oxysterol binding protein like 1A)
- RHBG (Rh family B glycoprotein)
- CDH16 (cadherin 16)
- MSX2 (msh homeobox 2)
- ADRM1 (ADRM1 26S proteasome ubiquitin receptor)
- NPHS2 (NPHS2 stomatin family member, podocin)
- FAM76A (family with sequence similarity 76 member A)
- SOX1 (SRY-box transcription factor 1)
- CCDC69 (coiled-coil domain containing 69)
- UMOD (uromodulin)
- PLA2G2F (phospholipase A2 group IIF)
- HSF4 (heat shock transcription factor 4)
- NLGN4Y (neuroligin 4 Y-linked)
- AMELX (amelogenin X-linked)
- SKAP2 (src kinase associated phosphoprotein 2)
- CTNNBL1 (catenin beta like 1)
- DEDD (death effector domain containing)
- ZBTB16 (zinc finger and BTB domain containing 16)
- USP9Y (ubiquitin specific peptidase 9 Y-linked)
- PAQR5 (progestin and adipoQ receptor family member 5)
- BHMT2 (betaine--homocysteine S-methyltransferase 2)
- CNP (2',3'-cyclic nucleotide 3' phosphodiesterase)
- SPINK1 (serine peptidase inhibitor Kazal type 1)
- RPA3 (replication protein A3)
- XKR8 (XK related 8)
- SLC22A3 (solute carrier family 22 member 3)
- ONECUT1 (one cut homeobox 1)
- ZMAT5 (zinc finger matrin-type 5)
- ZNF81 (zinc finger protein 81)
- GID8 (GID complex subunit 8 homolog)
- HECW1 (HECT, C2 and WW domain containing E3 ubiquitin protein ligase 1)
- GGT5 (gamma-glutamyltransferase 5)
- CPNE1 (copine 1)
- SIX6 (SIX homeobox 6)
- AASS (aminoadipate-semialdehyde synthase)
- AFP (alpha fetoprotein)
- GPC3 (glypican 3)
- ATP11A (ATPase phospholipid transporting 11A)
- SPOCK1 (SPARC (osteonectin), cwcv and kazal like domains proteoglycan 1)
- KRT84 (keratin 84)
- TXNL4B (thioredoxin like 4B)
- CD209 (CD209 molecule)
- ZNF217 (zinc finger protein 217)
- CLCNKB (chloride voltage-gated channel Kb)
- CDO1 (cysteine dioxygenase type 1)

Decreased expression (39):
- SLC35B1 (solute carrier family 35 member B1)
- ENOSF1 (enolase superfamily member 1)
- NMT1 (N-myristoyltransferase 1)
- STAT5B (signal transducer and activator of transcription 5B)
- CLEC16A (C-type lectin domain containing 16A)
- XIC (X chromosome inactivation center)
- PSMD10 (proteasome 26S subunit, non-ATPase 10)
- LRRN3 (leucine rich repeat neuronal 3)
- DUSP13B (dual specificity phosphatase 13B)
- TOPBP1 (DNA topoisomerase II binding protein 1)
- UBE2Z (ubiquitin conjugating enzyme E2 Z)
- CISD1 (CDGSH iron sulfur domain 1)
- UNC13A (unc-13 homolog A)
- CMTR1 (cap methyltransferase 1)
- FAR2 (fatty acyl-CoA reductase 2)
- AMPD1 (adenosine monophosphate deaminase 1)
- DZANK1 (double zinc ribbon and ankyrin repeat domains 1)
- GPD2 (glycerol-3-phosphate dehydrogenase 2)
- PSG7 (pregnancy specific beta-1-glycoprotein 7)
- SLC9A5 (solute carrier family 9 member A5)
- MAGEC2 (MAGE family member C2)
- LINC01565 (long independently transcribed non-coding RNA 1565)
- ITGB2 (integrin subunit beta 2)
- RTN2 (reticulon 2)
- MBTPS2 (membrane bound transcription factor peptidase, site 2)
- OLR1 (oxidized low density lipoprotein receptor 1)
- IL11RA (interleukin 11 receptor subunit alpha)
- CAND1 (cullin associated and neddylation dissociated 1)
- COL4A5 (collagen type IV alpha 5 chain)
- MNDA (myeloid cell nuclear differentiation antigen)
- CHD9 (chromodomain helicase DNA binding protein 9)
- ATG4A (autophagy related 4A cysteine peptidase)
- MEIS1 (Meis homeobox 1)
- NUDT21 (nudix hydrolase 21)
- LIM2 (lens intrinsic membrane protein 2)
- FAT2 (FAT atypical cadherin 2)
- ABCC10 (ATP binding cassette subfamily C member 10)
- RRP12 (ribosomal RNA processing 12 homolog)
- WDR82 (WD repeat domain 82)

Gene set: BRD-K81363924
